Gene set: CPC001 HA1E 6H-n-benzylnaltrindole hydrochloride-10.0
Species: Homo sapiens
Database: Enrichr library LINCS L1000 Chem Pert
Set type: genes differentially expressed after treatment with a drug or compound
Resource: https://clue.io/

Up-regulated or higher (67):
- ITGB3 (integrin subunit beta 3)
- EPS15 (epidermal growth factor receptor pathway substrate 15)
- ZNF821 (zinc finger protein 821)
- RAD50 (RAD50 double strand break repair protein)
- BCKDHB (branched chain keto acid dehydrogenase E1 subunit beta)
- ZSCAN5A (zinc finger and SCAN domain containing 5A)
- ZWINT (ZW10 interacting kinetochore protein)
- CTRB2 (chymotrypsinogen B2)
- ZSCAN32 (zinc finger and SCAN domain containing 32)
- BMP3 (bone morphogenetic protein 3)
- KDM4C (lysine demethylase 4C)
- AKAP13 (A-kinase anchoring protein 13)
- CBLL1 (Cbl proto-oncogene like 1)
- ITGA7 (integrin subunit alpha 7)
- COL1A1 (collagen type I alpha 1 chain)
- COLQ (collagen like tail subunit of asymmetric acetylcholinesterase)
- TGM2 (transglutaminase 2)
- NPEPL1 (aminopeptidase like 1)
- CLPX (caseinolytic mitochondrial matrix peptidase chaperone subunit X)
- NBR1 (NBR1 autophagy cargo receptor)
- NOTCH1 (notch receptor 1)
- FERMT2 (FERM domain containing kindlin 2)
- TBC1D1 (TBC1 domain family member 1)
- LILRB3 (leukocyte immunoglobulin like receptor B3)
- MAP2K2 (mitogen-activated protein kinase kinase 2)
- MTMR7 (myotubularin related protein 7)
- CDK10 (cyclin dependent kinase 10)
- CTF1 (cardiotrophin 1)
- CLIP1 (CAP-Gly domain containing linker protein 1)
- C2CD5 (C2 calcium dependent domain containing 5)
- NR4A3 (nuclear receptor subfamily 4 group A member 3)
- IGFBP1 (insulin like growth factor binding protein 1)
- PNLIPRP2 (pancreatic lipase related protein 2 (gene/pseudogene))
- PTK2B (protein tyrosine kinase 2 beta)
- TAX1BP1 (Tax1 binding protein 1)
- MEIS3P1 (Meis homeobox 3 pseudogene 1)
- CBFA2T2 (CBFA2/RUNX1 partner transcriptional co-repressor 2)
- NRF1 (nuclear respiratory factor 1)
- ZNRF4 (zinc and ring finger 4)
- JMJD7 (jumonji domain containing 7)
- ALG8 (ALG8 alpha-1,3-glucosyltransferase)
- ZRSR2 (zinc finger CCCH-type, RNA binding motif and serine/arginine rich 2)
- DSG2 (desmoglein 2)
- RARB (retinoic acid receptor beta)
- MACO1 (macoilin 1)
- NCR3 (natural cytotoxicity triggering receptor 3)
- NR2F6 (nuclear receptor subfamily 2 group F member 6)
- C5 (complement C5)
- ALOX5AP (arachidonate 5-lipoxygenase activating protein)
- BTF3P11 (basic transcription factor 3 pseudogene 11)
- TCP10L3 (t-complex 10 like 3 (pseudogene))
- IDUA (alpha-L-iduronidase)
- ABI2 (abl interactor 2)
- ST3GAL6 (ST3 beta-galactoside alpha-2,3-sialyltransferase 6)
- ZNF839 (zinc finger protein 839)
- ALDH3A2 (aldehyde dehydrogenase 3 family member A2)
- PRPF18 (pre-mRNA processing factor 18)
- NPBWR2 (neuropeptides B and W receptor 2)
- CACYBP (calcyclin binding protein)
- ITPR2 (inositol 1,4,5-trisphosphate receptor type 2)
- NAXD (NAD(P)HX dehydratase)
- H4C6 (H4 clustered histone 6)
- NRG1 (neuregulin 1)
- ZSWIM1 (zinc finger SWIM-type containing 1)
- ZWILCH (zwilch kinetochore protein)
- ZNF132 (zinc finger protein 132)
- DTL (denticleless E3 ubiquitin protein ligase adapter)

Down-regulated or lower (35):
EIF1AX, CALM1, CDC27, CDK19, EFCAB11, PSMB10, SPDL1, CHP2, ERVMER34-1, NPC1, CALML5, C3, RAI14, CTBS, DENR, FAT1, CLDN7, COL18A1, CGREF1, PTPN1, RFC2, RFX5, ARID5B, EPAS1, BTC,
APOL1, CIB2, APBB2, NOP14-AS1, CACNB1, ATXN2L, DNAH17, DTNA, KXD1, BET1
